Gene set: CRCGN015_MCF10A.TP53.M_24H:H05
Species: Homo sapiens
Database: Harmonizome dataset Carcinogenome Chemical Perturbation Carcinogenicity Signatures
Description: DMBA 33.32 um perturbation at 24 h in MCF10A.TP53.M (Carcinogenome)
Set type: small molecule perturbation
Association: gene-small molecule perturbation associations by differential expression of gene following small molecule perturbation
Measurement: gene expression by L1000 assay

Increased expression (32):
CARMIL1, SLC37A4, AGR2, RRS1, SPAG4, GRB10, KIF5C, E2F2, TIMP2, MSRA, BACE2, ST3GAL5, AXIN1, FAM222B, IKBKE, MSH5, PLS1, ITGA7, NFATC3, ACOT13, NOSIP, CCNA1, BLTP2, SPINK2, OARD1,
CCL2, GTF2E2, CCDC92, SNRPA1, DHDDS, BCAS3, KIF14

Decreased expression (27):
- CCNB1 (cyclin B1)
- KIF20A (kinesin family member 20A)
- TES (testin LIM domain protein)
- HSPA8 (heat shock protein family A (Hsp70) member 8)
- GRWD1 (glutamate rich WD repeat containing 1)
- DSG2 (desmoglein 2)
- DIPK1A (divergent protein kinase domain 1A)
- ABCF3 (ATP binding cassette subfamily F member 3)
- PCCB (propionyl-CoA carboxylase subunit beta)
- CHMP4B (charged multivesicular body protein 4B)
- TCEA2 (transcription elongation factor A2)
- TENT4A (terminal nucleotidyltransferase 4A)
- PUF60 (poly(U) binding splicing factor 60)
- BASP1 (brain abundant membrane attached signal protein 1)
- ILF2 (interleukin enhancer binding factor 2)
- NVL (nuclear VCP like)
- LRRC41 (leucine rich repeat containing 41)
- ISOC1 (isochorismatase domain containing 1)
- G3BP1 (G3BP stress granule assembly factor 1)
- GSDMD (gasdermin D)
- ZFYVE16 (zinc finger FYVE-type containing 16)
- OMG (oligodendrocyte myelin glycoprotein)
- HSPA12A (heat shock protein family A (Hsp70) member 12A)
- RGS2 (regulator of G protein signaling 2)
- SUSD5 (sushi domain containing 5)
- SLC2A6 (solute carrier family 2 member 6)
- GTF2B (general transcription factor IIB)
